# GSE174383_6_v_7_ly6d_mouse

Organism: Mus musculus (genes given as human orthologs)
Source: Harmonizome dataset RummaGEO Gene Perturbation Signatures
Set type: gene perturbation
Association: gene-gene perturbation associations by differential expression of genes across RNA-seq samples from NCBI GEO
Measurement: gene expression by RNA-seq

k8y cr ly6d cells age 4 months post tamoxifen condition castrated pten wt subpopulation p8 yfp+ luminal prostate yfp+ly6d population vs k8py hs ly6d+ cells age 4 months post tamoxifen condition hormone sensitive pten ko subpopulation p1 yfp+ luminal prostate yfp+ly6d+ population (RummaGEO, )

Increased expression (352):
LTBP3, PDE2A, CILP, EVA1A, PLK3, EPHB1, SLC26A1, AVPI1, DUSP6, CFTR, KRT16, LVRN, CDC42EP5, ELFN1, ATP10B, MICAL1, MMP23B, SERINC2, DMBT1, RGS4, LRAT, ME1, TFF3, FMOD, RAP1GAP,
CAPN8, PDLIM1, DMKN, CD44, BMP6, PGAM1, FJX1, DSE, LSR, ZFAND5, IDI1, TPPP, ITPRID1, SBSN, LAD1, CNOT12, LAMA3, CTTN, ACER3, GPR183, LMO1, GSN, FFAR4, INSRR, ATOH1,
S100A14, DNAJB1, TFRC, TCIRG1, LY6D, UBD, CLCN2, PPARG, IGFBP4, LDLR, SNTB2, KALRN, STAM, ADAM28, ITPR3, PHGR1, DAG1, GPRC5A, ASPM, SMIM15, SLC16A3, TBKBP1, KIF6, CIB1, TSPAN2,
RALB, BCL2L14, GPR27, CHIT1, TCERG1L, TRIM10, PPP1R13L, SLC12A8, LRRIQ1, LRG1, OPHN1, CLDN23, KRT19, CFI, EHD1, BEST2, CYFIP1, NEK6, PIGR, CFB, TJP3, RIN2, CP, WFDC2, BASP1,
APOBR, TMEM273, MUC13, MAP2K1, PRSS22, PARP9, P4HA1, SOCS6, ARHGEF28, CD14, ENC1, AREG, ECM1, RNF183, FCGBP, ARHGEF3, MYL12B, MUC15, KCNH6, SACK1E, RAB3B, RBMS1, MSLN, SDC3, PADI4,
RSAD2, GPR20, GP2, ARHGAP40, EPS8L1, CEP55, IFNB1, KRT6A, GSTO1, DEFB136, PKM, CDKN2B, PLXNB2, HMGCS1, PIGA, ABCA1, FBXO34, PGF, ARL14, PCDH1, FSD1L, MKRN2OS, KCNAB2, GALNT7, POF1B,
PKP1, KCNS1, FAM135A, RHPN2, MUC21, FHDC1, USP18, AGRN, VILL, MYOF, MYADM, PGM1, CMPK2, PIK3R3, KIF3B, CORO1C, DUSP10, FRMPD1, MYO10, SERPINB11, NFKBIZ, SUSD6, IGFBP3, GJB5, COL25A1,
SULF2, HSD11B2, SERTAD4, IL33, TLR3, CD55, TRIM36, PPM1L, SYTL2, TRIM31, SLC60A1, CTNNB1, CLXN, ABCG1, HAPLN3, CNTFR, MACIR, DCLK1, MXD1, NGFR, ARPC5, CCNG2, SLC35E4, ARC, SEMA7A,
TAP1, AEN, KRT23, GAPDH, IGF2BP1, MTMR11, EFNB1, GCNT3, MYBPC2, GJB4, SLC39A4, EGLN3, ZFAND2A, CD164, MINAR2, RBP4, SERINC5, CD276, PKP3, DNAJC5, IGFBP2, EYA2, CAPN2, BST1, KCTD14,
CYP2S1, NFE2L1, CRYBG1, CLIP4, LMOD2, KLF5, SHISA9, ANXA5, ERLIN2, PAMR1, NET1, S100A16, S100A6, GPA33, PLET1, LTF, IRF6, RAP2B, PLEKHB2, TBC1D1, OSBPL3, LOX, ADGRB1, CA13, TRIM25,
LGALS3BP, NOXO1, C16orf46, ELF3, RNH1, RASL10A, PNRC1, CTSE, INAVA, TPI1, TTC9, TSSK1B, PSTPIP2, NDN, STXBP5L, CAST, PCDH8, TGFBR2, HP, GRN, TESC, MBP, CCL20, TMCC3, C1GALT1,
SFTPD, GALNT14, DBNDD2, UBE2C, TOM1L2, PLD2, MAPK6, DSTN, FGD3, CAPN9, TMEM184B, MAP7D1, ALDH1A3, CDH17, CASP8, UGT8, EPHX2, CD109, H6PD, PLCXD3, SLC40A1, CACNA2D2, TMBIM1, PARPBP, GPX2,
CHMP2B, KRT7, MPZL2, GFRA1, PLPP2, PMEPA1, CLEC4E, SERPINB5, TSC22D1, MAMDC2, LPAR3, HOMER3, TRIM15, ISOC1, ADAM8, AGT, NPPB, ADAMDEC1, ST3GAL4, PARP12, POR, MSMO1, ZC3H12D, LASP1, PLAT,
CCSER2, GALNT6, PINLYP, CAPZA1, STXBP1, NIBAN2, LRRFIP1, SH2D5, ADAM17, INSIG2, MYRIP, MMP15, INHBB, HGFAC, COLGALT1, EIF2AK3, LPCAT4, RFLNB, PGLYRP1, SDCBP2, TMEM63A, HK2, KIAA1671, CLEC5A, FLT4,
ACTN4, NPNT

Decreased expression (70):
ADAMTS8 ADAMTSL1 ADHFE1 ALDH2 ANKRD2 ANKRD24 ATP6V1C2 BEX4 CBS CCBE1 CCDC180 CLDN10 CLDN8 CREG1 CST7 DENND3 DEPTOR DPP4 EEF1AKMT3 FKBP11 FLVCR2 GFRA4 HCN4 HPGD IMPACT
ISCU IVD LINC02610 LRRC63 MAGED2 MEF2B METTL23 MINDY1 MTURN NADK2 NGEF NKD1 OAT OSBPL1A PCCB PFAS PNLIPRP1 POMGNT2 PPP1R21 PRODH RASGRF1 RASL11B RAVER2 RBBP7 RBL2
RBM39 RCN1 RPL18A RPL32 RPL4 RPL6 RPS14 RPS18 SLC2A10 SLC6A15 SPATA17 SRARP SRSF2 SRSF5 TEF TFPI THAP2 TMEM38A TPPP3 ZNF483

Study: GSE174383
Link: https://rummageo.com/term-search?q=GSE174383
